HAPSTR1
Homo sapiens, CM4AI KOLF21J CRISPRi Gene Perturbation Atlas, Harmonizome

Up-regulated genes (249):
ABCC11, ABCD2, ABHD17B, ABLIM3, ACAD10, ACTL8, ADH1A, AGBL5, AGTRAP, AKR7A2, ANGPTL8, ANXA1, APOC4, ARGFX, ASB12, ATAD3A, BAHCC1, BLOC1S1, BTLA, C11orf68, C1QBP, C1QL2, C3orf80, C6orf58, CACNA1S,
CALR, CARD9, CBLN3, CCL25, CCL5, CCNO, CD177, CD226, CDC42EP4, CDKN1C, CDKN2A, CHRNA1, CHRNA6, CHRNB2, CIITA, CLASP2, CLEC1B, CLEC9A, CLTRN, CNTN5, CNTNAP3, COX17, COXFA4L3, CRHBP, CRISPLD1,
CROCC2, CXXC1, CYP4A22, DAW1, DENND6B, DEPDC1, DLX3, DMP1, DNAAF19, DNAH8, DNAJB7, DNPEP, DOK7, DRC1, DRC7, ECSCR, EDN1, EEF2, EHD4, EIF2AK2, ELAVL4, EPCIP, ESM1, EVA1C, F2RL1,
F7, FAM9B, FATE1, FCN3, FLVCR2, FSIP2, GABRE, GABRR3, GALR3, GARIN1A, GBA3, GBP2, GIPC3, GNG8, GOLGA7B, GOLGA8N, GSK3A, GSTT2B, GUCA1C, H1-6, H2BW1, H3C14, HAMP, HBE1, HGD,
IGFN1, IGIP, IHH, IL1B, IL36G, IL9R, IRX5, ITK, JCHAIN, JPH1, KLF4, KMO, KTN1, LGALS4, LHX6, LIN9, LMNTD1, LRRC14B, LRRC19, LRRN4, LRRN4CL, LTB4R2, MATN1, MGP, MINPP1,
MOG, MPPED2, MS4A15, MSANTD1, MSC, MVD, MYF6, MYH1, MYH13, MYO16, NAB2, NACA2, NAP1L5, NLRP14, NLRP3, NMBR, NOTUM, NUTM2A, NUTM2G, NXNL1, OR2T8, OR51I2, OR56B1, OR5AC2, OR6B1,
OR6F1, OR6J1, OR8J1, OR9Q1, OTOL1, PAG1, PARP1, PCDHAC2, PCDHB11, PCDHGB6, PFKFB1, PGLYRP2, PHGR1, PIK3CG, PITX1, PLA2G2C, PLIN1, POM121L2, PRG4, PRKG2, PRR20G, PRR23A, PRRT1B, PRTN3, PSCA,
PSG9, PSPH, PTCRA, PTP4A1, RAB25, RASGRP3, RBBP7, RDH8, RETNLB, RHOJ, RIMS3, ROBO4, ROPN1L, RORC, RSPH10B, RSPO3, S100A1, SBSN, SCN10A, SCNN1B, SCNN1D, SDHD, SHOX2, SIM1, SIRPB1,
SLC10A6, SLC22A7, SLC2A7, SLC35B4, SLC35G6, SLC38A9, SLC4A1, SLC6A2, SLC6A3, SNX14, SPAM1, SPDYE6, SPINK9, SPMIP10, STOML3, TAF13, TAFAZZIN, TBC1D21, TBX22, TCERG1L, TDRD9, TENT5D, TLR4, TMEM119, TMEM225,
TMEM35B, TOB2, TPPP, TRPC5OS, TRPM5, TSLIG3C, TSPO, TSSK1B, TTC9B, TUBB8B, TUBGCP3, TXNDC8, TXNRD1, TYR, UBA7, UCP3, UTF1, UTS2R, VSIG2, WRN, XK, ZEB2, ZNF787, ZNF831
